Organism: Homo sapiens
Source: Harmonizome dataset GEO Signatures of Differentially Expressed Genes for Gene Perturbations
Set type: gene perturbation
Association: gene-gene associations by differential expression of gene A following perturbation of gene B
Measurement: gene expression by microarray

Increased expression (172):
ACP1, ADGRD2, ADPRH, AMFR, ANKRD11, AQP5, ARHGEF1, ASGR1, ASXL2, BCCIP, BNIP3, CAD, CAPN10, CAVIN3, CBL, CCDC47, CCL20, CDK2AP2, CHUK, CLGN, CNOT8, CPTP, CS, CTH, CTNNAL1,
CTRB2, CTSE, CTSG, CYTH2, DNAJB12, DNAJC10, DNAJC3, DUSP5, ECM2, EFHC2, EIF2B2, EIF2B4, EIF2S3, ENOSF1, EPRS1, ERO1B, ESF1, EXOSC1, FBXO42, FEN1, FGF16, FLG, FPGS, FUT5, GPR6,
GRAMD1C, GRK2, GSTM1, GSTM4, GUCY1B1, H2AC18, H2BC13, HCN2, HOXD3, HSPA1A, HSPA9, IDS, IGFALS, IMPA2, IVL, JAK3, KCNMB2, KCNN3, KREMEN2, KRR1, LGALS2, LINS1, LTB4R2, MBD5, MFF,
MMP1, MPHOSPH10, MRC1, MRPL16, MT1E, MTHFD1, MTMR9, MYH4, NAA15, NADK, NARS2, NAXD, NHERF4, NKX2-1, NLGN3, NOTCH2, NR4A3, NSG2, NTM, NUCKS1, OR11A1, OR2F2, OTUD3, P4HA1, PDS5A,
PDZK1, PEPD, PEX3, PGLS, PHF20L1, PIK3R1, PPY2P, PRKAB2, PRSS1, PSMC4, PTAFR, PTMA, RALY, RARRES1, RBM12B-AS1, RBPMS, RDH16, REEP5, RFXANK, RNASEH1, RNGTT, RPS29, RRN3P1, SCAP, SCD5,
SDC1, SEH1L, SH3BGR, SH3YL1, SHH, SHISAL1, SLC12A1, SLC16A4, SLC16A5, SLC25A28, SLC5A6, SLC6A6, SLC7A11, SMAP1, SNX19, SPRR2B, SSR3, STEAP1, STUB1, SYN1, SYNGR4, TACC1, TBXAS1, TCF15, TCFL5,
TCOF1, TGIF2, THOC1, TNFRSF10D, TNFRSF1A, TPST2, TRIO, TSC2, TSN, TXNRD1, USO1, USP14, VGLL3, VPS13A, WNT5B, WRAP53, XPO6, YOD1, ZBTB16, ZNF165, ZNF185, ZNF706

Decreased expression (301):
HSPB7, ZNF211, PLAAT4, IFIT3, BIRC5, VPS4B, PGLYRP4, NUP85, CHI3L1, PPCDC, OASL, SECTM1, YIF1B, RTL8C, PSG2, MX2, OR51E2, ST3GAL5, BARD1, PSG3, CRK, RRAGA, IFI44L, NES, CMKLR2,
HEG1, TBC1D10B, TUBA1A, DDIT4, FKBP1B, RFC4, PTPRO, TSPO, CCL4, HLA-B, TMEM62, MAN1A1, H2BC15, LRRC41, MYT1, UBXN2B, LMO7, FOXA2, DMRT1, EML1, IFI27, ME1, PRAF2, AKR1C3, SELL,
FES, LSS, TNS3, MAP1B, GTPBP8, GJA1, GRIA3, TPP1, PTK6, CAPN3, CHRM2, PLP1, RRAS, RPL34, TBXA2R, PHKG1, CADM1, OAS2, CEACAM6, TRAF3IP3, TRH, PLAC4, ANXA1, IQCH, CREB5,
RPL41, GLS2, IFI6, HSD17B2, ARHGEF2, FA2H, SAMD4A, ECHDC2, SYTL2, TBC1D9, MAP3K1, RSAD2, CXCL10, PKD2, IRF9, NRIP3, HCP5, STAT1, CD151, HSPB8, MUC13, FKBP11, TNFAIP8, ATP5ME, GIN1,
HACL2, BTN3A3, HLA-C, DDX60, CD24, HLA-DMA, HSPA2, SLC30A6, TNFRSF11B, TFAP2B, CA8, PRO2012, MAGED1, FER1L4, TACO1, INTS8, HLA-E, NEK9, H1-2, CDHR5, WDR26, ELSPBP1, KRT6A, ISG15, NCR2,
NR3C1, MCAT, GRM2, NOL12, SFT2D2, RBM4B, IL16, FSCN1, SELENBP1, NALF1, ALG8, CYP3A5, DPYSL3, APOL1, RTN2, HLA-DRA, PSMB9, EID1, POPDC2, ULBP2, NET1, WT1-AS, CXCL5, COL17A1, SERPINE1,
TSPAN1, PLAT, TOR1B, TERT, ARHGDIB, AFF4, CXCL11, ALDOA, SPRR1B, ARNT2, GPR31, GPX5, PMAIP1, MSMB, SERPIND1, GTPBP10, FGF2, CLEC16A, BBS10, CDA, TAP1, CAB39, NUDT9, PAX5, HOXC6,
LRFN3, SYNGR3, TFF1, PEX11A, ATF3, GUCA2A, ISG20, TRIM33, HMOX2, IL15, MUC1, AOC1, OAS3, MOB3B, NBR1, MMP9, PARP12, IFI44, RAB3GAP1, BST2, TLR3, SLC75A1, SSR4, ITPKB, CD83,
TMEM140, NDUFA6, PDZRN4, HSD3B1, SDR39U1, SLC2A3, CRIP2, TRIM29, ANGPTL4, ASTE1, CCN6, CITED2, IFIT5, PUM1, GPX3, PPP1R13L, GKN1, IDH2, ANAPC15, CST7, KIR2DL5A, CRCP, SKI, KAT2B, TGFBI,
MAP7D1, SNRNP27, MAN2A2, PSG1, MFSD6, BAP1, SYNPO, LINC01278, NCF2, SH3BGRL, OLFML3, GBA1LP, GJB3, SPRR3, S100A4, SYNE3, NEU1, DSG2, ABCC3, LRRC19, PSG7, PMCH, IL18BP, IFIT1, SLC34A1,
PLAUR, PSG5, SCG2, SAMD9, DSE, FILIP1L, TACC2, FUBP3, AFG2B, MYO15B, SARDH, RNF187, DYNC2I1, RASGRP1, PSG11, CCDC93, IFI35, PSG6, PLXNA3, GDF5, MYD88, SPRR1A, ZNF200, PSG4, USP18,
DAPP1, FBXO2, FARS2, EOGT, MCM9, TMSB15B, YBX2, RIGI, CRHR1, IFI16, PYCARD, HMGB3P1, TRANK1, ERP44, KCNJ2, LGALS3BP, GBP1, OAS1, OLR1, MYLK3, CLN5, CYB5R1, FYB1, NFRKB, NUP43,
TFEC

Set: NET1_KD_GDS4196_436_human_AGS - gastric adenocarcinoma cells - (63 shRNA Knock-Down)
Study: GDS4196
Link: http://www.ncbi.nlm.nih.gov/geo/query/acc.cgi?acc=GDS4196
